Organism: Homo sapiens
Source: Enrichr library Sciplex Drug Perturbation Signatures 2025
Set type: genes differentially expressed after treatment with a drug or compound
Resource: https://jaspar.elixir.no/

Up-regulated or higher (499):
NUDCD3, WDFY2, SESN2, CRPPA, MAGI3, CERS4, TRAPPC9, LRP10, ST3GAL2, HSP90B1, EPB41, MINDY3, NME7, RAB11FIP3, RAB3B, CFAP161, LTBP4, VTI1A, TK1, SPATA17, RNF24, DCP2, EXTL3, CHML, ZNF609,
KLHL32, VWA8, NVL, ACYP2, ATG10, FAM3C, ATOX1, SEC24A, ZC3H6, AHCYL2, TNIK, SLC25A37, GNPTAB, NR6A1, CHORDC1, H2AC6, SNX24, SMAD5, RPS6KC1, CCNG1, NPRL3, TMOD3, C1D, DIPK1A, EVI5,
ATP11B, MARK3, MITF, TRAF3, PITPNC1, CBR4, CTNNA1, HIVEP3, FRYL, COL26A1, HSDL2, OSBPL9, CLCN3, KRT8, MRTFA, ZNF236, NDFIP1, CSPP1, MAPRE3, NQO2, CNIH3, PHF21A, CCSER2, ACVR1, SPPL2B,
RELN, TPST1, PARD3B, ZNF124, PTPRF, STT3A, DNM3, SAMD5, CBX1, ITPR2, CSNK1G3, PPP1R12B, EDEM3, RPL32, RPL23, HELB, ARMC9, ZFC3H1, MYCBP2, OTUD7B, GATA2, FN1, GAD1, ARL15, USP6NL,
RAB1A, UBE2E2, NCAM2, HIP1, COG5, IL6ST, NAV1, SCN9A, TXNIP, NOS1AP, UBE2O, KATNIP, LOC112694756, ANKH, GNG7, MEIS3, BICD1, CPED1, CCDC57, ADGRL1, FADS2, ERC1, KLHL20, APOLD1, HEATR5B,
TSPAN5, IL1R1, RHOBTB3, ZCCHC7, SERBP1, ARHGAP26, ACER3, EML4, RIPOR3, VIM, AAMDC, ATOSA, BCOR, EFL1, NLK, ANXA11, TBCK, TAFA2, H4C8, PDLIM5, ITSN1, CFAP299, P4HA1, GATAD2A, CREB3L2,
FBXL18, RFX2, SUGCT, GMPR, WWC2, SPTBN1, CLSTN1, NOSTRIN, IRF2BPL, ADAMTS6, CALN1, TMTC2, AP2A1, STAM, CD44, RPS18, PRKCB, TEAD1, ACSL4, TENT4B, UBL4A, ZNF627, TUT4, SGO2, RNF168,
JARID2, RAD51B, ST6GAL1, CLIP2, UBR3, GPCPD1, STXBP5, HERC1, ARMC8, TMOD1, GLCE, OAZ1, TBC1D5, RAPGEF2, CRADD, DHRS3, SLC35F5, ATP2B1, TBK1, COP1, GAB2, RPL28, ENDOD1, ELF2, TACC1,
KMT2C, RAB10, PKM, SAMSN1, SACK1A, HIBCH, ATP1B3, RNF216, ATP6V0A1, TIMP1, CPPED1, PPM1H, ORAI2, FBXW11, GALNT6, NEK7, GABRG3, GANC, SMAP1, KCTD20, NUMB, SFTPA2, ELL2, PRELID2, SWI5,
SERTAD2, IL16, PPP2R5A, SLC12A2, PI4KA, ANTXR2, INTS1, CHST11, RTN4, ATP1A4, ZFR, BTG1, DHTKD1, GPAT3, SRGAP2, CTDSP2, DENND4A, STARD9, CD52, EIF3H, EXOC6B, MED13L, SLC29A1, IQGAP2, SEC24C,
FER, NABP1, DNM1, NCEH1, BTBD9, RALGAPA2, PPARGC1B, TMEM245, FAM222B, CLTCL1, LTBP1, AMOTL1, GPHN, ORC4, MYO1D, BPNT1, SRPK2, CDK19, SIPA1L3, PTPN1, KIF13B, STK40, TTLL7, ANKS1A, TP63,
FAM184A, MAP3K7, CTSB, ARID5B, KRT18, CLU, PPP3CA, PDE6D, ARL8B, RPL38, TUBA1A, CCND3, SPTAN1, FBXL20, BMP2K, ANK3, FBXW7, SLC7A11, ANXA4, RAB11FIP1, KLHL5, MAML3, PPCDC, PIK3C2A, VPS8,
PIP4K2A, HERC2, PRKD2, RAB27A, GMDS, RERE, STIM2, STRN3, JAZF1, LDLRAD3, PRKCA, SCRN3, CUL5, SSBP3, AHNAK, RRBP1, TMSB10, POT1, MECOM, IFT88, RUNX1, EXOC6, CD2AP, NT5DC3, KCNC3,
RSRP1, H3C12, RSU1, ARID3B, FGGY, SND1, RHCE, ZNF395, RPS19, DOCK9, WASF2, ITGAV, RNF138, ZKSCAN1, PRKN, FAF1, TTC3, MICAL2, ITPR1, MAP3K3, MEF2C, LAPTM4B, PRKCE, ANKRD12, AFF1,
HBG1, CRLF3, STT3B, RHOC, ATG5, WDFY3, TNRC6B, CBL, MAPK14, KCNAB2, BSG, MAPT, SLC2A1, RETREG3, RNF144A, APLP2, SNAP29, SERPINB9, SORBS1, TUSC3, SMIM8, PPHLN1, SDCCAG8, CREG1, FTH1,
TYW1B, TBC1D10A, ZDHHC19, ARHGAP5, AHCYL1, POU2F1, HSPG2, LGR4, ZNF445, MAP7, STX12, NPL, PRKACB, ACTR10, MLF1, DALRD3, OSBPL8, TOR1AIP2, PTDSS1, MPHOSPH8, MACO1, DNAJC1, ASCC3, SSBP2, AAK1,
CENPU, SERINC1, DAPK1, ENSA, QTMAN, TASP1, RAP1A, STON2, PIP5K1B, CDC42BPA, GIPC1, ARHGEF11, EEIG2, THRB, PICALM, GYPB, HNRNPLL, CLINT1, COL1A1, DHDDS, CPSF3, CALU, MAN1A1, RASAL2, GCLC,
ERC2, UNC13B, ATP6V1A, RAI14, TLE2, NES, TGFB1, GALM, CASK, MEGF9, CAMKMT, MACC1, COA1, SLC35D4, LAMP2, PLD3, ULK4, HECTD4, RYBP, DTNBP1, CAP1, ACBD3, RPL18, EEF2, CNNM2,
MYLIP, VCL, EIF4G3, BCL2L1, NEK1, CAVIN1, STIM1, ZDHHC3, HBS1L, OSBPL6, CEP162, CPEB4, TCN1, ADD3, ELOVL6, HS2ST1, LRBA, MCF2L2, ADGRB3, USP9X, H2BC8, DBT, MKNK1, RABGAP1L, FAXDC2,
CALB1, SRGAP2C, PRKX, TOP1, ALDH1A2, BLVRB, DMXL2, HYCC1, KIDINS220, UBE2H, GYPE, TTBK2, RAD9A, STXBP6, PAPSS1, RAB28, AP2M1, SORCS1, SESN3, ZNF106, DMD, MPZL1, SH3GLB1, KAZN

Down-regulated or lower (500):
ABHD2, ABL1, ABO, ACACA, ACO2, ACSM3, ACTN4, ADNP, AGAP1, AGO3, AGPAT3, AIG1, AKAP11, ANGPT1, ANK1, ANKLE2, ANKRD11, ANKRD17, ANLN, ANP32A, ANP32B, AP2B1, AP3D1, ARHGAP11B, ARHGAP24,
ARHGAP6, ARID1B, ARID2, ASH1L, ASPM, ASXL2, ATAD2B, ATAD3A, ATAD5, ATF5, ATG7, ATXN2, ATXN7L1, AUH, B4GALT5, BAZ1B, BAZ2B, BCAT1, BCR, BICRAL, BPTF, BRAF, BRD4, BRWD1, BTBD7,
CAPN1, CARD11, CARS1, CBFA2T3, CCAR1, CCDC138, CCDC91, CCND1, CCNY, CCSAP, CCT3, CDC123, CDC14A, CDC25C, CDC27, CDCA8, CDK6, CDKAL1, CENPF, CEP192, CEP350, CHD4, CHD9, CKAP5, CLASP2,
CLIC4, CLIP1, CMIP, CNOT1, CNST, CNTNAP2, CNTRL, COMT, COX8A, CR1L, CREBBP, CSDE1, CSE1L, CTBP2, CTCF, CTSC, CUL1, CUX1, DARS1, DDX17, DDX18, DDX56, DDX6, DEK, DENND1A,
DENND4C, DENND5A, DHX15, DIAPH1, DNA2, DNAJC11, DNAJC2, DNAJC5, DNAJC7, DNM2, DOCK8, DOT1L, DSCAM, DYNC1H1, E2F3, ECPAS, EEA1, EIF3A, EIF3J, EIF4G1, EIF4G2, ELOF1, EMP3, ENO1, ENOSF1,
EP300, EPC1, EPRS1, ESYT1, ESYT2, EVL, EXOC4, FAM13A, FAM171A1, FAM193A, FANCA, FANCC, FANCI, FASN, FBXL13, FBXO42, FDFT1, FDPS, FGF13, FHIT, FNBP1, FNBP4, FOXK2, FUBP1, FUBP3,
FUS, FZR1, GALNT5, GANAB, GART, GATA3, GBE1, GDI2, GDNF, GEMIN5, GFPT1, GNAQ, GNB1, GNGT1, GNPDA1, GOLGA2, GOLGA4, GPR107, GTF2I, H3-3B, HBG2, HBZ, HCFC1, HDGF, HEATR1,
HERC4, HMGA1, HMGCS1, HNRNPA2B1, HNRNPC, HNRNPR, HNRNPU, HP1BP3, HSP90AA1, HSP90AB1, HSPA8, HUWE1, IARS1, IBTK, IGF1R, IGF2BP1, IGF2BP3, IMMP2L, INPP5B, INTS6, INTS7, IP6K1, IP6K2, JAK1, JAK2,
JMJD1C, KANSL1, KANSL3, KAT6B, KCNQ5, KDM2A, KHSRP, KIAA0232, KIF13A, KIF14, KIF2C, KLHDC10, KMT2A, KMT2E, KMT5B, KNL1, KPNB1, LARP1, LARP4, LATS1, LDLR, LIMS1, LIN28B, LMBR1, LRP12,
LRPPRC, LRRC61, LRRC8B, LRRFIP2, LUC7L, LYPLA1, MAP2K1, MAP3K20, MAP3K5, MAP4K3, MAP4K4, MARCHF3, MARCHF6, MBNL1, MCAM, MCM9, MDN1, MED13, MED15, MEIS2, MELK, METTL8, MKI67, MKLN1, MLLT10,
MPHOSPH9, MRPL13, MRPS18B, MSI2, MTCL2, MTDH, MTHFD1L, MUSK, MYO19, MYO9B, MYSM1, NASP, NBAS, NCAPG2, NCOA2, NEDD4, NEMP1, NF1, NFATC2IP, NFATC3, NIBAN1, NIPSNAP2, NKTR, NLRP1, NMT1,
NMU, NOC2L, NOL10, NOL4L, NOP58, NPLOC4, NR3C1, NRF1, NSD1, NT5C2, NUCKS1, NUFIP2, NUP153, NUP155, NUP205, NUP210, NUP214, NUP98, NUSAP1, OGDH, OSBPL3, P2RX1, PACS1, PARN, PCDH9,
PCSK6, PCSK7, PDCD6IP, PDIA3, PDS5A, PEAK1, PHF14, PHF19, PHGDH, PIK3CB, PITX1, PKN2, PLCD1, PLCL1, PLEKHA5, PNISR, POLA1, POLR1A, PPIB, PPM1F, PPP1R9B, PPP2R5C, PPP4R3A, PPP6R2, PRAME,
PRKAR1B, PRKDC, PRR14L, PRRC2B, PSMA1, PSMD5, PSPC1, PTPN7, PUM1, PUM2, PUM3, PUS7, QKI, QSER1, RAB6A, RABL6, RAI1, RB1, RBBP4, RBL1, RBM10, RBM15, RBM39, RBM5, RBM6,
RC3H1, RCC1L, RCOR1, REV3L, RHEB, RHOT1, RNASE3, RNF115, RNF149, RORA, RPAP2, RPRD2, RPS21, RPS3, RPS6, RSF1, S100PBP, SATB2, SCAF11, SCAF8, SCAI, SCD, SCLT1, SEC31A, SEC63,
SENP5, SENP6, SET, SETD2, SETD5, SF3A3, SF3B1, SF3B3, SH2B3, SIK3, SLC16A1, SLC1A5, SLC20A2, SLC25A21, SLC25A33, SLC2A3, SLC38A1, SLC39A11, SLC5A3, SLC6A6, SLTM, SMARCA4, SMARCC1, SMCHD1, SMIM44,
SMYD3, SNX13, SNX29, SON, SPATS2, SPOP, SPRED2, SQLE, SREBF2, SRMS, SRP72, SRPK1, SRRM1, SRRM2, SRSF4, SSB, ST3GAL3, ST8SIA6, STAG2, STAT5A, STAU1, SUCLG2, SUGP2, SUZ12, SYNJ2,
TAF15, TAPBP, TASOR2, TBL1X, TBL1XR1, TCF12, TCF25, TCP1, TENT2, TET1, TET2, TFDP2, TFPI, THOC2, THSD4, TIAM2, TJP1, TLK2, TMBIM6, TMEM181, TMEM209, TMEM267, TMEM41B, TNPO2, TNPO3,
TNRC18, TPM4, TRA2A, TRAP1, TRIM24, TTC17, TTC7B, TUBA1B, TUBD1, TXNRD2, UBAP2, UBAP2L, UBE2L3, UBE2R2, UBE2V2, UBE4B, UBTF, UNC13D, URB1, UROD, USP15, USP32, USP34, WDR4, WNT5B,
WRN, WSB1, WWOX, XKR3, XPO1, XPO4, XPO5, XRCC6, YARS1, YES1, YWHAE, ZBTB35, ZC3H7A, ZDHHC14, ZDHHC5, ZFPM2, ZFYVE9, ZMYM4, ZMYND8, ZNF146, ZNF207, ZNF451, ZNF518A, ZYG11A, ZZZ3

Gene set: K562 AR-42 100NM 24H
